Organism: Homo sapiens
Source: Enrichr library MCF7 Perturbations from GEO
Set type: genes differentially expressed in MCF7 cells after a perturbation
Resource: http://www.ncbi.nlm.nih.gov/geo/

Up-regulated or higher (414):
ABAT ACTR3C ADAD2 ADCY5 ADGRE1 ADGRE2 ADGRF4 ADGRG7 ADORA1 ADORA2A AKR1B10 AKR1C1 AKR1D1 AKR7A2P1 ALDH1A3 ANKRD1 ANKRD30BP3 ANKRD34B AOX1 AP1S3 APBA3 APOL3 AQP3 AQP7P1 ARAP3
AREG ARHGAP42 ARL14 ARTN ASNS ASPNAT ASS1 ATF3 ATP6V1C2 B2M B4GALT1 BCL2A1 BCL3 BDKRB1 BDKRB2 BID BIRC3 BMAL2 BMP6 BPIFA4P BTN3A3 C17orf67 C1S C3 C3AR1
C6orf141 CADPS2 CARD9 CASC15 CATSPER1 CCDC68 CCDC89 CCL17 CCL2 CCL22 CCL5 CD274 CDC42EP3 CDH22 CDO1 CEACAM19 CEBPD CEMIP2 CENPV CFB CGAS CGNL1 CIITA CLDN1 CLEC12A
CLEC2D CLIC4 CLRN3 CNKSR3 COL16A1 COLEC10 COTL1 COXFA4L3 CP CPA2 CPS1-IT1 CPZ CRIM1 CSGALNACT1 CTSS CX3CL1 CXCL10 CXCL11 CXCL12 CXCL14 CXCL16 CYLD CYP1B1 CYP2S1 CYP4B1
CYP4Z1 DAPK2 DAPP1 DDX60 DDX60L DEPP1 DGAT2 DHRS2 DIO3 DRAM1 DRD1 DUSP5 EBI3 EDN1 EDN2 EFEMP1 EFNA1 EFNB1 EGLN3 ELOVL2 ENOX1 EPAS1 EPHA2 EPHB1 ERICH3
ERRFI1 ETV7 EXOC3L4 EXT1 FAM107B FAM167A FAM171A1 FAM222A FAS FBN1 FBXW10B FGD6 FGF18 FHOD3 FJX1 FLJ30064 FLJ45248 FLT3 FN1 FNDC3B FOS FRMD3 FRMD5 FRRS1L FRY
FZD9 GABBR2 GADD45A GAL GBP1 GBP2 GBP3 GBX2 GDF15 GFPT2 GIMAP7 GJB2 GLDC GLIPR2 GP2 GPRC5B GRAMD2B GSG1L GULP1 HEG1 HERC5 HKDC1 HLA-A HLA-DRA HS3ST1
HS6ST2 HSD11B2 HTR1D ICAM1 IER3 IFI27 IFIT3 IFNE IFNGR1 IGFALS IKBKE IL15 IL15RA IL17C IL17RB IL27RA IL2RB IL32 IL6 IL6ST INSL4 IRF1 ISG20 ITGAM ITGAV
ITGAX ITGB6 ITGB8 JAZF1 JMJD4 KBTBD8 KCNE2 KIAA0319 KIAA1549L KIF12 KLHDC7B KLHL5 KREMEN2 KRT2 KRT6B LAMB3 LAMC2 LAMP3 LINC00525 LINC01497 LOC100287221 LOC389332 LOC650293 LOC729652 LOXL2
LOXL3 LRP12 LRRC61 LST1 LTB LYN LYPD6B MAFF MAGEB1 MAGEB4 MAK MAP3K14 MAP3K8 MARCKS MBNL2 MCAM MEX3A MGLL MIA MICAL2 MIR663AHG MMD MMP13 MTCL1 MUC8
MXD1 MYO10 NAB1 NCEH1 NEDD9 NFE2L3 NFKB2 NFKBIA NFKBIE NIM1K NKX3-1 NOL6 NOX1 NPHS1 NTN4 NUAK2 NUPR1 OAF OAS1 OAS3 ODAM ONECUT2 OPTN OSMR PALLD
PARP12 PARP14 PCDHGB8P PCOLCE2 PDE5A PDLIM1 PDLIM3 PDZK1IP1 PGLYRP2 PGLYRP4 PHLDA1 PHLDB2 PIH2 PITX1 PLA2G4C PLAU PLEKHG1 PLXNC1 PLXND1 PMAIP1 PPEF1 PPP1R14C PRKAR2B PRL PSAPL1
PSG7 PSMB10 PSMB8 PSMB9 PSTPIP2 PTAFR PTGES PTGS1 PTH PTPRE PYHIN1 QPCT RAB32 RAI14 RAPGEFL1 RASD1 RASGRP1 RASSF4 RBPMS2 RCAN1 RCN1 RELB RFPL3 RGS10 RHCG
RIPPLY2 RND1 S100A12 S100A3 S100A8 S100A9 SACK1A SAT1 SCP2D1 SDC2 SDCBP SEC14L2 SEC14L4 SERPINA3 SERPINA5 SERPINB8 SERPINB9P1 SERPINE2 SLC13A5 SLC16A9 SLC25A18 SLC2A6 SLC51A SLC5A5 SLC5A6
SLC6A12 SLC7A11 SLC7A6 SLC9A3 SMAD3 SMOX SNTB1 SOD2 SORCS2 SOX9 SPINK4 ST8SIA1 STAT5A STK38L STX11 STYK1 SYT4 TAF4B TAP1 TCIM TENT5A TEX13A TFPI2 TGFA TGFBI
TGM2 THBD THBS4 TLR2 TMEM140 TMEM201 TNF TNFAIP2 TNFAIP3 TNFRSF10B TNFRSF11B TNFRSF21 TNFRSF9 TNIP1 TPPP3 TRABD2B TRAF1 TRAF3 TRIM16L TRIM47 TRIM63 TUBB2B UBD UCA1 UMODL1
UNC13A UNC5B UPP1 USP30-AS1 VXN WDFY4 WNT10B WNT4 ZBED10P ZC3H12C ZCCHC24 ZDHHC14 ZMYND15 ZNF469

Down-regulated or lower (186):
HMGCLL1 SAMD11 AEBP1 SNPH ACAD11 RNF32 ALAD BMF HILPDA STX17-AS1 NXPH1 PCDH10 PCDH9 CALHM2 SLC4A10 LDHD TMEM107 CXCR4 NEURL1 KCNJ13 ID1 PIK3R6 CCDC38 ENPP2 MIR99AHG
CYP2J2 NTF4 TPTE2P1 ABCB4 IGSF5 SELENOP AGR3 RAET1E-AS1 VEPH1 TCHH ARAP1 SRARP POLR3GL PLCD1 ANXA6 SPDEF WNT11 CDH18 LOC441052 MINDY1 ATRNL1 SLITRK6 NOSTRIN CREB3L4 ACKR5
RHOH TCEA3 SALL2 DDIT4L CYP26A1 ERBB4 CTH TSC22D3 GALNT12 SAGE1 P2RY6 PZP LINC01089 CRYBG1 SYTL1 DSCAM TMT1A ELAPOR1 BNIPL ELFN2 NDRG1 SYTL5 DPY19L2P4 GPR39 TMEM130
GRAMD1C ARL4D PHEX PMP22 VILL PLCE1 FNDC9 SNCAIP TXNIP ADAMTS19 LOC401021 S1PR5 IGHV3-30 ANKRD36B ASIC3 ARMC9 RNF43 COLEC12 FAR2P1 JAGN1 INMT IQCN HEY1 BTG2-DT ANKRD34A
SRMS KAZALD1 MYB BLNK LINC01016 RUNDC3B BMP4 SGCG PLSCR4 KCNJ3 GJC3 KCNJ8 KRT15 PWWP3B BCAS1 IL12A ITPRIPL1 NCAM2 SV2B LOC100506123 SYCP2 BRINP3 CMBL GHRH SMOC2
CXXC4 HCAR1 SNX10 BRINP3-DT MT1F USP51 ARHGEF26 TMEM229A SYBU AGR2 APOA4 ARHGEF37 CNPY4 GUSBP15 RBPJL CT83 OR8K3 IL17A LINC00342 TGFB3 RIMBP3 CPAMD8 PREX1 CDCA7L LOC145837
RGSL1 COL4A2 OVOL2 RRN3P2 CPO LPAR5 GJB5 ECI2 FSTL5 SLC16A3 PARPBP RAB26 AARD MMP16 VCX CLDND2 ANXA2R LRFN2 ANG UBA5 HRCT1 ONECUT1 HEXIM2 MAB21L4 IGFLR1
UNC5CL RPRM ATP6V0A4 CEMP1 DOCK8-AS1 CDKL2 MYZAP TARP TPTE2P3 LOC100272216 PRR15L

Gene list: Tumor Necrosis Factor Î&pl GSE24065 mcf7:494
Study: GSE24065
